Organism: Rattus norvegicus
Source: Enrichr library DrugMatrix
Set type: genes differentially expressed in rat or human cells and tissues after a compound
Resource: https://ntp.niehs.nih.gov/drugmatrix/

Up-regulated or higher (299):
A2m, Abca8a, Abcb11, Abcc6, Abhd17c, Abhd2, Abi1, Acaa1b, Acad8, Acadl, Acadvl, Acox2, Acss2, Adh1c, Aif1, Aifm1, Akr1a1, Amigo3, Ammecr1l, Anapc11, Aox1, Apoa1, Apoa2, Apoa5, Arl2bp,
Asgr1, Atp5f1a, Atp5mf, Avpr1a, Azgp1, Bag3, Bsg, C13h1orf115, C1qa, C1qb, C1s, C2, C3, C4bpa, C4bpb, C5l1, C9, Carhsp1, Cavin3, Cbs, Ccdc47, Ccl6, Ccz1, Cd302, Cd74,
Cdc42ep4, Cdh17, Cebpd, Cfi, Chchd3, Chka, Cldn3, Clu, Copa, Copb2, Cops6, Cops9, Copz1, Cox18, Cp, Cpb2, Cpt1a, Creld2, Ctsl, Cuta, Cxcl1, Cxcl12, Cyp1a2, Cyp3a18, Cyp7a1,
Depp1, Dnajc3, Dnase1l3, Dnpep, Dpagt1, Dus1l, Dusp3, Dync1li2, Ece1, Echdc2, Egfr, Ehhadh, Lbp, Ei24, Eif5, Emc3, Enc1, Erp29, Etf1, F10, Fabp1, Fabp7, Fads1, Fads2, Fahd2a, Fbp1,
Fbxw5, Fdft1, Fgb, Fh, Fkbp11, Fth1, Furin, Gc, Gcgr, Gck, Gda, Gfm1, Gmppa, Gsap, Gsta3, Gstt3, H1f0, Hao2, Havcr1, Herpud1, Hmgn1, Hmox1, Hnrnpm, Hp, HSD3B,
Hspa5, Ifrd1, Immt, Ip6k1, Irak1, Isyna1, Itih3, Itih4, Itpa, Jak3, Kat2b, Kdelr2, Klf9, Klkb1, Kmo, Lamtor2, Lcn2, Ldhd, Lman1, LOC100910973, Lrp1, Lrpprc, Lurap1l, Lyve1, Manf,
Med1, Mfsd2a, Mgat4b, Mogs, Mpnd, Mrpl32, Mrps16, Msmo1, Mtarc1, Mtarc2, Mvd, Mvk, Myh9, Napa, Ndufa3, Ndufb7, Ndufb8, Nherf1, Nipsnap3a, Nit1, Nme2, Nnt, Nqo1, Nrbp2, Nudt4,
Nupr1, Orm1, Os9, Otc, Pacc1, Park7, Pbld1, Pcbp1, Pck1, Pcolce, Pcyt2, Pdia3, Pdia5, Pfkfb1, Pgap6, Phb2, Pitpnb, Plbd1, Plpp5, Pmpca, Pmvk, Pnpla2, Pon1, Ppp1r3c, Ppp2ca,
Prkar2a, Prxl2b, Psmb10, Psmb9, Psmd4, Psme2, Ptpn3, Puf60, Pyroxd2, Rab17, Rab38, Rarres2, Rasa1, Rbm8a, Rdh7, Retreg1, RGD1309362, RGD1561181, RGD1564906, RGD1565157, Rida, Rnf8, Rpl10, Rpl10a, Rpl12,
Rpl23, Rpl39, Rps11, Rps15, Rps6, Rpsa, RT1-Da, Sc5d, Scp2, Sdc2, Sdf2l1, Sdf4, Sdhb, Sec11c, Sec22b, Sec23b, Serp1, Serpina10, Serpina11, Serpina3c, Serpina3n, Serping1, Sft2d2, Shmt2, Slc22a18,
Slc25a10, Slc4a4, Smim14, Smpd1, Sod2, Spp2, Srd5a1, Srsf5, Ssr2, Ssr3, Stap2, Stat3, Stx18, SULT1C1, Sult1e1, Sumo3, Taldo1, Tars1, Tbca, Tgoln2, Tmed2, Tmed9, Tmem150a, Tmem176a, Tmem205,
Tmem214, Tmem248, Tnfrsf1a, Tram1, Trap1, Trim5, Tst, Ttn, Tyrobp, Ube2g2, Ube2l6, UGT1A6, Upb1, Uqcrc2, Uso1, Vegfa, Vtn, Wbp1l, Wbp2, Yipf5, Zfp189, Zfp260, Zfp354a

Down-regulated or lower (301):
Aadac, Abcc2, Abhd14b, Acaa2, Acadm, Acads, Acly, Acp2, Acsl1, Acsl4, Adi1, Adora3, Adtrp, Ahcy, Akr1c14, Akr1d1, Akr7a3, Alad, Alas2, Alb, Ang, Anxa1, Apoc1, Apoe, Araf,
Arhgef19, Tat, Atp5f1c, Atp5mc1, Atp5mc2, Atp5pb, Atp5po, Atp6v0b, Baat, Banf1, Bkgd, Bri3, Btbd1, Btf3, Bzw1, C5h1orf210, Ca3, Calm2, Cbr4, Cdc42, Cdh1, Cdo1, Cela1, Cept1, Ces1c,
Ces1e, CES5, Cib2, Cisd1, Clcn1, Cmbl, Cmpk1, Comt, Cox5a, Cpa1, Creg1, Crem, Crot, Crym, Cth, Cyb5a, Cyp2c11, Cyp2c6, Cyp2e1, Cyp2f4, Cyp3a23-3a1, Cyp4f6, Dapk1, Dcxr, Ddc,
Ddx27, Ddx6, Dgat2, Dhtkd1, Dio1, Dpp4, Dpyd, Dpys, Dram2, Dsp, Dusp11, Dusp7, Eef1b2, Eif2s2, Eif4a1, Enpep, Enpp2, Ephx1, Ephx2, Ergic1, Erlin1, Esd, Ethe1, Faap24, Fasn,
Fbxo9, Fcgrt, Fetub, Fmo1, Fmo3, Ftcd, G0s2, Gamt, Gbe1, Gchfr, Gckr, Gclc, Gclm, Gdi2, Gjb1, Gk, Glod5, Glul, Glyatl2, Gnmt, Gnpnat1, Grhpr, Grpel1, Gsta2, Gstm1,
Haao, Hacd2, Hadh, Hal, Hand1, Hmga2, Hmgb2, Hmgcs1, Hoga1, Hprt1, Hrg, Hsd17b10, Hsd17b2, Hsd3b7, Hspa8, Hspb3, Hspe1, Ibsp, Icam1, Id3, Ier2, Inhbe, Insig2, Isca2, Jade1,
Jagn1, Kcna2, Khk, Pnp, Kynu, Lage3, Lamp2, Lamtor1, Ldha, Ldhal1, LOC100125365, LOC120101643, Macroh2a1, Mal2, Maob, Map2k5, Mbl1, Mcrip2, Mdh2, Me1, Mgat3, Mgst1, Mmp2, Mpc1, Mpst,
Mrfap1, Mrps5, Msl2, Mst1, Mtch2, Myd88, Ndufb10, Ndufb11, Nedd8, Nfe2l2, Nme3, Nptxr, Nr1i2, Nrep, Nt5e, Osgin1, Pabir1, Pah, Pecr, Pemt, Perp, Pex5, Pfdn1, Pgrmc1, Phlda3,
Pklr, Plau, Plbd2, Plcg1, Plg, Plk2, Plpp3, Pon2, Popdc2, Ppif, Ppp4r3a, Prdx1, Prdx2, Prdx4, Prg2, Prkd3, Prlr, Prodh2, Prph, Psma1, Psma6, Psmb4, Psmb7, Psmd11, Psmd2,
Psmg1, Pts, Pttg1ip, Qprt, Rab29, Rai14, Raly, Ran, Rbis, Rcbtb2, Rdh16, Retsat, Rnase4, Rpl18, Rpl6, Rps17, Rps20, S100a9, S100b, Sars1, Scarb1, Scn4a, Selenop, Selenow, Sephs2,
Serf2, Serpina3m, Serpind1, Sert1, Sigmar1, Slc10a1, Slc22a1, Slc25a30, Slc2a2, Slc37a4, Slc39a4, Slc66a2, Slc6a13, Slco1a1, Slco2b1, Smad5, Snx3, Spcs3, Ssna1, St3gal6, Stard10, Stmn1, Stmp1, Sult2a1, Swi5,
Tacr1, Tarbp2, Tent2, Thada, Timm10, Timm23, Tm4sf4, Tmcc2, Tmed7, Tmem147, Tmem14c, Tmem256, Tns1, Tsku, Txn1, Ube2r2, Ubl3, Ugp2, Ugt2b15, Urah, Urod, Use1, Vps25, Vps51, Zfand6,
Zfp36l1

Gene set: Benzothiazyl Disulfide-2600 mg/kg in Corn Oil-Rat-Liver-5d
